Infigratinib_Hs 766T
Homo sapiens, Harmonizome dataset Tahoe Therapeutics Tahoe 100M Perturbation Atlas

Infigratinib perturbation in Hs 766T cell line (Tahoe Therapeutics)

Set type: drug perturbation
Association: gene-drug perturbation associations by differential expression of gene following drug perturbation
Measurement: gene expression by RNA-seq

Increased expression (100):
CD55 IL1RAPL1 LMO7 PDLIM5 DPYD LDHA PDE4D MTSS1 SLC35F3 CD44 INTS6 HIVEP3 MBNL1 ALCAM PALLD HIVEP2 GRB10 RIGI ANO1 RABGAP1L NFATC2 AMOTL1 RASAL2 PSD3 HSPG2
FOXP1 PALM2AKAP2 PTK2 HERC4 MACF1 ZC3HAV1 PLS3 PICALM B2M PLEC APLP2 AKAP13 ENO1 EXT1 ZSWIM6 VCL EFNA5 FOXO1 KCNMA1 PRELID2 HMGA2 DOCK5 TGM2 MECOM RAD51B
SAMD9 IFI6 RCOR1 RALY POTEF ACTN4 FNDC3B RNF217 MYOF LRRFIP1 CDK6 PRSS23 KIAA1671 TBC1D8 EXOC4 IFIT2 SIK3 DST SULF2 CLIC4 PLXNA2 MCL1 MAML2 IFI44L GNB1
DIAPH1 MBNL2 ADAMTS6 BRIP1 TSC22D1 BCAR3 SMAD3 DGKH STAT1 CSMD2 SMYD3 ASAP2 NCOR2 KLF12 NHS CTBP2 DDAH1 AOPEP EGFR HDAC9 SP100 TRIO SOX5 ASPH GBE1

Decreased expression (100):
HSP90AA1, NDRG1, HSPH1, TPT1, NAMPT, GOLGA4, FTL, CLU, HSP90AB1, HSPA1A, PTMA, ARFGEF2, HSPD1, STC1, OGA, MT2A, H1-0, RPS21, KDM3A, HSPA5, ARL6IP1, DNAJA1, PTPN1, UBE2B, IGF2,
NPEPPS, SEMA4B, CUL4B, GARS1, RPS6, WSB1, GNAS, PRRC2C, HMOX1, RTN4, SQSTM1, PDGFB, ADM, DENND4C, MINDY2, GAPDH, CSTB, SUCO, SLC25A37, ST13, RBM39, RLF, HSPA9, TNFRSF10D, ABCA1,
NPC1, SKIC3, HSPB1, ANLN, PNISR, IRF2BP2, ZMYND8, EIF2S2, RSL1D1, PLAT, DHRS3, POLR2A, CAVIN1, EPRS1, RPS2, SNAPC1, DSTN, DNAJB1, PSMA7, PTGR1, USP3, MT1X, RPL7A, EIF1, PJA2,
TMSB10, RPL11, PTP4A2, GPCPD1, RB1CC1, VDAC1, RPL13A, BZW2, ARHGAP5, PDK3, SLC38A1, HSPA8, RPLP2, MAP1LC3B, TMEM263, RPS3, FAM13A, HM13, ETS2, TM9SF2, XPO1, LUC7L3, NKTR, DNAJC2, STIP1
